Organism: Homo sapiens
Source: CM4AI KOLF21J CRISPRi Gene Perturbation Atlas, Harmonizome

Up-regulated genes (219):
ABCG5, ABHD1, ADAT3, ADCY4, ALAS2, ALX1, AMPD2, ANKUB1, ANXA8, AOC3, APBB1IP, APLN, APOBEC3C, AQP4, ARHGEF17, ARMCX5-GPRASP2, ARPC1B, ARSF, ATG4A, B9D2, BFSP2, BOLL, BORCS5, C11orf16, C1QTNF12,
C1QTNF8, C22orf42, C3orf49, C9orf57, CACTIN, CAMK1G, CAMK2B, CCDC92, CCNO, CCR6, CD33, CD38, CEL, CFAP126, CFAP70, CFHR3, CHRNB3, CIMAP1D, CIMAP2, CKLF, CLDN5, CLDN6, COL12A1, COL16A1, COQ2,
CREB3L3, CRYGA, CRYGB, DDX47, DEFB124, DPM1, DPP8, ECI2, EEF1G, EIF3J, ELF4, ENPP2, ENTPD3, EPHX4, EQTN, ERVW-1, EXOC1L, F2RL2, FBXO16, FGD3, FGF23, FIG4, FKBP1C, FLI1, FMNL3,
FNDC1, FRMD8, GAGE13, GFAP, GFY, GGN, GJA9, GMNC, GPR179, GREM1, H3C14, H4C11, HTR1E, IDH3A, IDI2, IER5L, IFIT1B, IL20RB, IMPG2, ITGA10, ITGB7, KATNAL1, KCNA5, KCND3, KCNK15,
KISS1, KRT15, KYNU, LCN15, LCNL1, LDHB, LEKR1, LIN28A, LIX1, LOC112694756, LOC124906010, LRRC32, LRRIQ4, MANEAL, MAP2K3, MARS2, MEIOB, METTL18, MIA, MOB3C, MRPL57, MS4A14, MT3, MTNAP1, MUSTN1,
MYBPHL, MYH6, MYL3, NFAM1, NICN1, NMBR, NOS2, NQO2, NRIP2, ODF1, OGFOD2, OR1M1, OR52N2, OR6B1, PADI2, PARP3, PCDHGA2, PCDHGA4, PCDHGA9, PGBD4, PHF24, PIGB, PISD, PITX3, PLA2G4D,
PNPLA1, PODNL1, PON1, PRB3, PROZ, PSMA8, PSMD3, QRFP, RBM28, RGPD3, RHCE, RMI2, RRH, RTP3, S1PR2, SACK1A, SCIMP, SDS, SEC61A1, SERPINE3, SH3BP5L, SHISA2, SHLD3, SIX2, SLC22A13,
SLC22A8, SLC23A1, SLC25A41, SLC26A1, SLC28A2, SLC2A4RG, SLC46A2, SMAP2, SMIM43, SNRPA1, SPDYC, SPDYE11, SPMIP3, SST, STARD6, STRIP1, SYT5, TACR2, TBC1D3L, TCP11, TDRD1, TDRD6, TERF2, THSD8, TIGIT,
TMEM161B, TMEM213, TOMM5, TRAPPC2B, TRPM2, TSGA10IP, TSPAN1, TSPAN8, TWIST1, TZMP1, UNC45B, VN1R1, VTCN1, ZBTB4, ZC3H12D, ZNF575, ZNF619, ZNF85, ZNG1E

Silenced gene: CDCA4
